Gene list: Adagrasib_NCI-H596
Species: Homo sapiens
Database: Harmonizome dataset Tahoe Therapeutics Tahoe 100M Perturbation Atlas
Description: Adagrasib perturbation in NCI-H596 cell line (Tahoe Therapeutics)
Set type: drug perturbation
Association: gene-drug perturbation associations by differential expression of gene following drug perturbation
Measurement: gene expression by RNA-seq

Increased expression (100):
- HSP90AB1 (heat shock protein 90 alpha family class B member 1)
- EGFR (epidermal growth factor receptor)
- ENO1 (enolase 1)
- HSP90B1 (heat shock protein 90 beta family member 1)
- SPTBN1 (spectrin beta, non-erythrocytic 1)
- RBM39 (RNA binding motif protein 39)
- PICALM (phosphatidylinositol binding clathrin assembly protein)
- GNPDA1 (glucosamine-6-phosphate deaminase 1)
- VEGFA (vascular endothelial growth factor A)
- RPL37 (ribosomal protein L37)
- ZNF638 (zinc finger protein 638)
- MYH9 (myosin heavy chain 9)
- AKAP9 (A-kinase anchoring protein 9)
- BRAF (B-Raf proto-oncogene, serine/threonine kinase)
- ARRDC3 (arrestin domain containing 3)
- MINDY2 (MINDY lysine 48 deubiquitinase 2)
- SBF2 (SET binding factor 2)
- PRRC2C (proline rich coiled-coil 2C)
- BCLAF1 (BCL2 associated transcription factor 1)
- RAB1A (RAB1A, member RAS oncogene family)
- BACE2 (beta-secretase 2)
- UBE2D2 (ubiquitin conjugating enzyme E2 D2)
- SMAD3 (SMAD family member 3)
- USP47 (ubiquitin specific peptidase 47)
- SCD (stearoyl-CoA desaturase)
- LARP4B (La ribonucleoprotein 4B)
- UACA (uveal autoantigen with coiled-coil domains and ankyrin repeats)
- BBX (BBX high mobility group box domain containing)
- RPS12 (ribosomal protein S12)
- PRELID2 (PRELI domain containing 2)
- RPS25 (ribosomal protein S25)
- HNRNPA1 (heterogeneous nuclear ribonucleoprotein A1)
- RPS3 (ribosomal protein S3)
- FAM13A (family with sequence similarity 13 member A)
- TXNRD1 (thioredoxin reductase 1)
- MYOF (myoferlin)
- LRP12 (LDL receptor related protein 12)
- RPL19 (ribosomal protein L19)
- N4BP2L2 (NEDD4 binding protein 2 like 2)
- MBNL2 (muscleblind like splicing regulator 2)
- CD109 (CD109 molecule)
- CSNK1A1 (casein kinase 1 alpha 1)
- GBE1 (1,4-alpha-glucan branching enzyme 1)
- KTN1 (kinectin 1)
- GLG1 (golgi glycoprotein 1)
- HIVEP2 (HIVEP zinc finger 2)
- RPS19 (ribosomal protein S19)
- HELZ (helicase with zinc finger)
- RUNX1 (RUNX family transcription factor 1)
- ASH1L (ASH1 like histone lysine methyltransferase)
- DSCAM (DS cell adhesion molecule)
- PABPC1 (poly(A) binding protein cytoplasmic 1)
- GOSR1 (golgi SNAP receptor complex member 1)
- CHMP4B (charged multivesicular body protein 4B)
- OGA (O-GlcNAcase)
- RPL8 (ribosomal protein L8)
- DIP2C (DIP2 acetate--CoA ligase C (putative))
- RPL9 (ribosomal protein L9)
- PPP1R12A (protein phosphatase 1 regulatory subunit 12A)
- USP34 (ubiquitin specific peptidase 34)
- MTDH (metadherin)
- LGALS3 (galectin 3)
- PRKG1 (protein kinase cGMP-dependent 1)
- PCBP3 (poly(rC) binding protein 3)
- ZCCHC7 (zinc finger CCHC-type containing 7)
- TMEM41B (transmembrane protein 41B)
- GOLGB1 (golgin B1)
- ZNF608 (zinc finger protein 608)
- LRRFIP2 (LRR binding FLII interacting protein 2)
- TM4SF1 (transmembrane 4 L six family member 1)
- REV3L (REV3 like, DNA directed polymerase zeta catalytic subunit)
- AHNAK (AHNAK nucleoprotein)
- TOP1 (DNA topoisomerase I)
- TPM4 (tropomyosin 4)
- FMN1 (formin 1)
- PLOD2 (procollagen-lysine,2-oxoglutarate 5-dioxygenase 2)
- SAMD4A (sterile alpha motif domain containing 4A)
- NDRG1 (N-myc downstream regulated 1)
- COL5A2 (collagen type V alpha 2 chain)
- TAS2R14 (taste 2 receptor member 14)
- PITPNC1 (phosphatidylinositol transfer protein cytoplasmic 1)
- NPM1 (nucleophosmin 1)
- GSK3B (glycogen synthase kinase 3 beta)
- INHBA (inhibin subunit beta A)
- USP9X (ubiquitin specific peptidase 9 X-linked)
- STAG2 (STAG2 cohesin complex component)
- SLC2A13 (solute carrier family 2 member 13)
- MYO5B (myosin VB)
- LOC102724023 (glutamine amidotransferase class 1 domain containing 3B)
- CHEK2 (checkpoint kinase 2)
- CCNI (cyclin I)
- RACK1 (receptor for activated C kinase 1)
- AP2B1 (adaptor related protein complex 2 subunit beta 1)
- MED13L (mediator complex subunit 13L)
- MON2 (MON2 regulator of endosome-to-Golgi trafficking)
- RPL28 (ribosomal protein L28)
- POTEF (POTE ankyrin domain family member F)
- ERBB4 (erb-b2 receptor tyrosine kinase 4)
- RAB7A (RAB7A, member RAS oncogene family)
- ZNF609 (zinc finger protein 609)

Decreased expression (100):
RBPJ, IGF2, ARID2, MAML2, GPC6, MACF1, PTMA, PPP3CA, SEMA3A, HSP90AA1, RBM25, IGFBP3, NAP1L1, VCL, SNX9, P4HB, MAP4, PRKCA, SP100, CD55, FN1, PHLDB2, POLR2A, LRP1B, ELOVL5,
EGR1, MCL1, RPS6, DCBLD2, MAP4K4, PDLIM5, RPL26, NKD1, ANKRD28, MAML3, CPEB4, DOCK5, RIGI, MMAB, SLC2A3, JMJD1C, HNRNPA2B1, ARFGEF2, CANX, VIM, LAMA4, MYCBP2, EPS8, ZMYND8, SCFD1,
DDX17, CALM2, PSD3, PTPN12, ANO6, DIAPH2, IFIT2, UBR5, LAMB3, RTN4, HMGA2, HUWE1, EXT1, FHIT, PRKD3, MBD5, DLG1, LUC7L3, RPL35A, NUP58, PDIA3, CTNNB1, GOLGA4, VMP1, CEMIP,
NAV2, NAMPT, ANKHD1, ARHGAP32, FOXP1, ANTXR2, SHANK2, SGIP1, PIBF1, PDE3A, GNAS, RICTOR, PUM2, RPL31, EEF2, ATP2B1, ACTN4, KAT6B, SPIDR, TBC1D8, CDC42BPA, FTH1, CDH13, BPTF, YWHAB
